Gene set: Oleic acid_NCI-H596
Species: Homo sapiens
Database: Harmonizome dataset Tahoe Therapeutics Tahoe 100M Perturbation Atlas
Description: Oleic acid perturbation in NCI-H596 cell line (Tahoe Therapeutics)
Set type: drug perturbation
Association: gene-drug perturbation associations by differential expression of gene following drug perturbation
Measurement: gene expression by RNA-seq

Increased expression (100):
- PDE4D (phosphodiesterase 4D)
- ANKRD17 (ankyrin repeat domain 17)
- HSP90AB1 (heat shock protein 90 alpha family class B member 1)
- MED13L (mediator complex subunit 13L)
- DSCAM (DS cell adhesion molecule)
- LOC112694756 (uncharaterized LOC112694756)
- USP34 (ubiquitin specific peptidase 34)
- SLC38A2 (solute carrier family 38 member 2)
- SMYD3 (SET and MYND domain containing 3)
- EFNA5 (ephrin A5)
- MYOF (myoferlin)
- CTNNB1 (catenin beta 1)
- ANXA2 (annexin A2)
- SPAG9 (sperm associated antigen 9)
- SPTBN1 (spectrin beta, non-erythrocytic 1)
- ANKHD1 (ankyrin repeat and KH domain containing 1)
- UBR5 (ubiquitin protein ligase E3 component n-recognin 5)
- UACA (uveal autoantigen with coiled-coil domains and ankyrin repeats)
- LRBA (LPS responsive beige-like anchor protein)
- FNIP1 (folliculin interacting protein 1)
- ANKIB1 (ankyrin repeat and IBR domain containing 1)
- TXNRD1 (thioredoxin reductase 1)
- SMURF1 (SMAD specific E3 ubiquitin protein ligase 1)
- EEF2 (eukaryotic translation elongation factor 2)
- FMNL2 (formin like 2)
- PRRC2C (proline rich coiled-coil 2C)
- DST (dystonin)
- HSPA5 (heat shock protein family A (Hsp70) member 5)
- PCCA (propionyl-CoA carboxylase subunit alpha)
- TRIP12 (thyroid hormone receptor interactor 12)
- CNOT4 (CCR4-NOT transcription complex subunit 4)
- ARRDC3 (arrestin domain containing 3)
- CADM2 (cell adhesion molecule 2)
- HSP90AA1 (heat shock protein 90 alpha family class A member 1)
- PGK1 (phosphoglycerate kinase 1)
- XRN2 (5'-3' exoribonuclease 2)
- ASH1L (ASH1 like histone lysine methyltransferase)
- ARID4B (AT-rich interaction domain 4B)
- FBXO11 (F-box protein 11)
- PPP3CA (protein phosphatase 3 catalytic subunit alpha)
- TMTC2 (transmembrane O-mannosyltransferase targeting cadherins 2)
- EPS8 (EGFR pathway substrate 8, signaling adaptor)
- NCOR1 (nuclear receptor corepressor 1)
- EGFR (epidermal growth factor receptor)
- FHL2 (four and a half LIM domains 2)
- ATXN1 (ataxin 1)
- RBPJ (recombination signal binding protein for immunoglobulin kappa J region)
- DNAJC1 (DnaJ heat shock protein family (Hsp40) member C1)
- ARHGAP26 (Rho GTPase activating protein 26)
- RPS6KC1 (ribosomal protein S6 kinase C1)
- LRCH1 (leucine rich repeats and calponin homology domain containing 1)
- ARID1B (AT-rich interaction domain 1B)
- CAMTA1 (calmodulin binding transcription activator 1)
- GLS2 (glutaminase 2)
- HNRNPU (heterogeneous nuclear ribonucleoprotein U)
- DIS3 (DIS3 exosome endoribonuclease and 3'-5' exoribonuclease)
- PRELID2 (PRELI domain containing 2)
- PSD3 (pleckstrin and Sec7 domain containing 3)
- ITGA2 (integrin subunit alpha 2)
- RICTOR (RPTOR independent companion of MTOR complex 2)
- HERC4 (HECT and RLD domain containing E3 ubiquitin protein ligase 4)
- C6orf62 (chromosome 6 open reading frame 62)
- BAIAP2L1 (BAR/IMD domain containing adaptor protein 2 like 1)
- ATF6 (activating transcription factor 6)
- SMAD3 (SMAD family member 3)
- DYNC1H1 (dynein cytoplasmic 1 heavy chain 1)
- NKD1 (NKD inhibitor of Wnt signaling pathway 1)
- REV3L (REV3 like, DNA directed polymerase zeta catalytic subunit)
- LRRFIP1 (LRR binding FLII interacting protein 1)
- CENPF (centromere protein F)
- EZR (ezrin)
- P4HA1 (prolyl 4-hydroxylase subunit alpha 1)
- PDPK1 (3-phosphoinositide dependent protein kinase 1)
- HMGA2 (high mobility group AT-hook 2)
- HIPK2 (homeodomain interacting protein kinase 2)
- FN1 (fibronectin 1)
- SAMD4A (sterile alpha motif domain containing 4A)
- RAD21 (RAD21 cohesin complex component)
- HSP90B1 (heat shock protein 90 beta family member 1)
- NEDD4L (NEDD4 like E3 ubiquitin protein ligase)
- TPM4 (tropomyosin 4)
- UGGT2 (UDP-glucose glycoprotein glucosyltransferase 2)
- CANX (calnexin)
- SPG11 (SPG11 vesicle trafficking associated, spatacsin)
- TPST1 (tyrosylprotein sulfotransferase 1)
- PARP4 (poly(ADP-ribose) polymerase family member 4)
- RORA (RAR related orphan receptor A)
- ERO1A (endoplasmic reticulum oxidoreductase 1 alpha)
- FLNB (filamin B)
- PDE10A (phosphodiesterase 10A)
- HDLBP (high density lipoprotein binding protein)
- YWHAE (tyrosine 3-monooxygenase/tryptophan 5-monooxygenase activation protein epsilon)
- TFG (trafficking from ER to golgi regulator)
- TUT7 (terminal uridylyl transferase 7)
- RAD51B (RAD51 paralog B)
- SBF2 (SET binding factor 2)
- PDXDC1 (pyridoxal dependent decarboxylase domain containing 1)
- RPS16 (ribosomal protein S16)
- HIF1A (hypoxia inducible factor 1 subunit alpha)
- ZNF292 (zinc finger protein 292)

Decreased expression (100):
- VIM (vimentin)
- IGF2 (insulin like growth factor 2)
- PTMA (prothymosin alpha)
- STC1 (stanniocalcin 1)
- AKAP12 (A-kinase anchoring protein 12)
- MDGA2 (MAM domain containing glycosylphosphatidylinositol anchor 2)
- CALU (calumenin)
- RPL23 (ribosomal protein L23)
- KMT2C (lysine methyltransferase 2C)
- IGF2BP2 (insulin like growth factor 2 mRNA binding protein 2)
- TMSB10 (thymosin beta 10)
- RPL35A (ribosomal protein L35a)
- MAGI2 (membrane associated guanylate kinase, WW and PDZ domain containing 2)
- INHBA (inhibin subunit beta A)
- WSB1 (WD repeat and SOCS box containing 1)
- AGAP1 (ArfGAP with GTPase domain, ankyrin repeat and PH domain 1)
- RNF213 (ring finger protein 213)
- MYO1E (myosin IE)
- BPTF (bromodomain PHD finger transcription factor)
- EXT1 (exostosin glycosyltransferase 1)
- DDX1 (DEAD-box helicase 1)
- TPT1 (tumor protein, translationally-controlled 1)
- YWHAB (tyrosine 3-monooxygenase/tryptophan 5-monooxygenase activation protein beta)
- NF1 (neurofibromin 1)
- ZBTB20 (zinc finger and BTB domain containing 20)
- MMP1 (matrix metallopeptidase 1)
- MYCBP2 (MYC binding protein 2)
- KPNB1 (karyopherin subunit beta 1)
- JMJD1C (jumonji domain containing 1C)
- MCL1 (MCL1 apoptosis regulator, BCL2 family member)
- SERPINE1 (serpin family E member 1)
- HNRNPC (heterogeneous nuclear ribonucleoprotein C)
- MACF1 (microtubule actin crosslinking factor 1)
- ANKRD12 (ankyrin repeat domain 12)
- LUC7L3 (LUC7 like 3 pre-mRNA splicing factor)
- PARD3 (par-3 family cell polarity regulator)
- FAM13A (family with sequence similarity 13 member A)
- GPC6 (glypican 6)
- FNDC3B (fibronectin type III domain containing 3B)
- RPL34 (ribosomal protein L34)
- CALR (calreticulin)
- TMEM65 (transmembrane protein 65)
- CXCL8 (C-X-C motif chemokine ligand 8)
- B2M (beta-2-microglobulin)
- LAMB3 (laminin subunit beta 3)
- RPS6 (ribosomal protein S6)
- SEPTIN9 (septin 9)
- MAP4K4 (mitogen-activated protein kinase kinase kinase kinase 4)
- RPS8 (ribosomal protein S8)
- ASPH (aspartate beta-hydroxylase)
- CD44 (CD44 molecule (IN blood group))
- DLG1 (discs large MAGUK scaffold protein 1)
- PCBP2 (poly(rC) binding protein 2)
- RPL7 (ribosomal protein L7)
- RPS23 (ribosomal protein S23)
- CNOT2 (CCR4-NOT transcription complex subunit 2)
- EXOC4 (exocyst complex component 4)
- SLC2A3 (solute carrier family 2 member 3)
- RPLP1 (ribosomal protein lateral stalk subunit P1)
- HLA-B (major histocompatibility complex, class I, B)
- NPAS2 (neuronal PAS domain protein 2)
- CD55 (CD55 molecule (Cromer blood group))
- SETD5 (SET domain containing 5)
- AREG (amphiregulin)
- GPRC5A (G protein-coupled receptor class C group 5 member A)
- DCBLD2 (discoidin, CUB and LCCL domain containing 2)
- LAMC1 (laminin subunit gamma 1)
- GBE1 (1,4-alpha-glucan branching enzyme 1)
- ADAMTS6 (ADAM metallopeptidase with thrombospondin type 1 motif 6)
- DOCK4 (dedicator of cytokinesis 4)
- GAPDH (glyceraldehyde-3-phosphate dehydrogenase)
- BCL2L1 (BCL2 like 1)
- RPS13 (ribosomal protein S13)
- CLTC (clathrin heavy chain)
- YWHAZ (tyrosine 3-monooxygenase/tryptophan 5-monooxygenase activation protein zeta)
- MARK3 (microtubule affinity regulating kinase 3)
- STAT3 (signal transducer and activator of transcription 3)
- DNAJC3 (DnaJ heat shock protein family (Hsp40) member C3)
- PLEKHA5 (pleckstrin homology domain containing A5)
- TM4SF1 (transmembrane 4 L six family member 1)
- TOP1 (DNA topoisomerase I)
- STAU1 (staufen double-stranded RNA binding protein 1)
- GMDS (GDP-mannose 4,6-dehydratase)
- GCLC (glutamate-cysteine ligase catalytic subunit)
- PNISR (PNN interacting serine and arginine rich protein)
- ESYT2 (extended synaptotagmin 2)
- MT2A (metallothionein 2A)
- STAT1 (signal transducer and activator of transcription 1)
- KRT18 (keratin 18)
- PPFIBP1 (PPFIB scaffold protein 1)
- RPL19 (ribosomal protein L19)
- NCOA3 (nuclear receptor coactivator 3)
- DNAJC5 (DnaJ heat shock protein family (Hsp40) member C5)
- PLCB1 (phospholipase C beta 1)
- SGIP1 (SH3GL interacting endocytic adaptor 1)
- RPL26 (ribosomal protein L26)
- ITGB1 (integrin subunit beta 1)
- ZSWIM6 (zinc finger SWIM-type containing 6)
- GOLGA4 (golgin A4)
- RPS3 (ribosomal protein S3)
